# BRD-A77299732_Salubrinal_PC3_24.0_h_10.0_um

Organism: Homo sapiens
Source: Harmonizome dataset LINCS L1000 CMAP Signatures of Differentially Expressed Genes for Small Molecules
Set type: small molecule perturbation
Association: gene-small molecule associations by differential expression of gene following small molecule perturbation
Measurement: gene expression by L1000 assay

Increased expression (24):
- NDRG1 (N-myc downstream regulated 1)
- SLC7A11 (solute carrier family 7 member 11)
- AGR2 (anterior gradient 2, protein disulphide isomerase family member)
- TFF1 (trefoil factor 1)
- MAP7 (microtubule associated protein 7)
- IL32 (interleukin 32)
- SERPINE2 (serpin family E member 2)
- SERPINE1 (serpin family E member 1)
- BASP1 (brain abundant membrane attached signal protein 1)
- G0S2 (G0/G1 switch 2)
- LCN2 (lipocalin 2)
- CXCL1 (C-X-C motif chemokine ligand 1)
- ASNS (asparagine synthetase (glutamine-hydrolyzing))
- HMOX1 (heme oxygenase 1)
- THBS1 (thrombospondin 1)
- STEAP1 (STEAP family member 1)
- DDIT4 (DNA damage inducible transcript 4)
- ANXA3 (annexin A3)
- TNIP1 (TNFAIP3 interacting protein 1)
- IL1B (interleukin 1 beta)
- CXCL8 (C-X-C motif chemokine ligand 8)
- SEL1L3 (SEL1L family member 3)
- SCD (stearoyl-CoA desaturase)
- CXCL5 (C-X-C motif chemokine ligand 5)

Decreased expression (5):
- DNAJA3 (DnaJ heat shock protein family (Hsp40) member A3)
- GNAS (GNAS complex locus)
- GPNMB (glycoprotein nmb)
- HLA-DQA1 (major histocompatibility complex, class II, DQ alpha 1)
- JCHAIN (joining chain of multimeric IgA and IgM)
